# OVOL1 KD BEWO HUMAN GSE66962 RNASEQ UP

Organism: Homo sapiens
Source: ChEA3 benchmark signatures
Content: genes that go up after a single transcription factor is knocked out, knocked down or overexpressed (GEO study)

Genes (296):
ABCG2, ACACA, ACSL4, ADAM9, AFAP1, AHCYL1, AHNAK, AHSA1, ALDH18A1, ALDH7A1, ALDOA, ANLN, ANXA5, APLP2, APP, ARHGAP29, ARPC5, ARRDC3, ATP1B3, ATP7B, AURKA, B2M, B4GALT5, BBX, BNIP3,
CALU, CAV1, CCNG1, CCT3, CCT4, CD24, CD55, CD9, CDK2, CDK7, CENPF, CEP85, CERS5, CILK1, CITED2, CKAP5, CKS1B, CNN3, COBL, COL12A1, COL21A1, CORO1C, CREG1, CRISPLD2, CRKL,
CTDSPL, CTNNA1, CTNNB1, CTNND1, CTSC, CTSV, CYFIP2, DAPK1, DCP2, DDB1, DDIT4, DDX17, DDX3Y, DLX4, DSP, DYNC1H1, EEF1A1, EFNA1, EIF4A2, EIF4B, EIF4EBP2, ELOVL5, ERO1A, ERRFI1, ESRP1,
FADS2, FDFT1, FKBP4, FLNB, FNBP1L, FOSL2, FTH1, FXR1, FZR1, G3BP1, GANAB, GARS1, GLG1, GLUL, GNB1, GPT2, GRHL1, GTF2IP4, H3P6, HMGB2, HMGCR, HMGCS1, HNRNPA1, HNRNPA2B1, HNRNPC,
HNRNPK, HNRNPR, HOOK2, HP1BP3, HSP90AA1, HSP90B1, HSPA5, HSPA8, HSPA9, HSPD1, HSPE1, HUWE1, IGF2BP2, IGF2BP3, IGSF3, ILF3, INSIG1, ITGA5, ITGB4, ITSN1, IVNS1ABP, JAM3, JPT2, KDM5B, KLHL5,
KMT2C, KRT19, KSR1, KTN1, LAMA1, LAMB1, LARS1, LBR, LDHA, LIMA1, LMAN1, LMNB1, LPCAT1, LRRFIP1, LY6E, MAGED1, MAZ, MBNL3, MGAT4A, MGST3, MKRN1, MMP2, MORF4L1, MORF4L2, MTHFD2,
MYH10, MYH9, NAP1L1, NASP, NAV2, NBPF14, NBPF20, NCAPD2, NECTIN4, NFE2L3, NONO, NPEPPS, NPM1, NR6A1, NUCKS1, PAICS, PAK2, PDCD4, PDE4DIP, PDIA4, PDIA6, PERP, PGK1, PGM1, PHGDH,
PIK3CB, PJA2, PKM, PLS3, POLR1G, PPP1R15B, PPP2R5A, PRC1, PRPF38B, PRRC2B, PRSS8, PSAT1, PTBP3, PTK2, PTPRF, RAB17, RAB5B, RAB8B, RAD51C, RAPGEF2, RBMX, RCC2, RFK, RPL10A, RPL12,
RPL13A, RPL21, RPL23, RPL26, RPL30, RPL31, RPL35A, RPL37A, RPL39, RPL4, RPL41, RPL5, RPL6, RPL7, RPL9P8, RPLP0, RPS11, RPS17, RPS20, RPS24, RPS25, RPS27, RPS27L, RPS3, RPS3A,
RPS6, RPS8, RPSA, RSL24D1, S100A10, S100A11, SACK1D, SARS2, SCARB2, SDC4, SEMA4C, SEPTIN11, SEPTIN6, SF3B1, SHISA5, SINHCAF, SKIC3, SLC16A1, SLC1A5, SLC22A5, SLC25A21, SLC25A3, SLC29A1, SLC2A1, SLC2A3,
SLC6A19, SLC6A8, SLC7A7, SMARCA2, SND1, SNX2, SOX4, SPAG5, SPTAN1, SPTBN1, SREBF2, ST13, STC2, STMN1, SYNE2, TEAD1, TET1, TET3, TFDP2, TMBIM6, TMED10, TMEM245, TMT1A, TNFSF10, TOMM20,
TOMM70, TOP2B, TOR1AIP2, TPX2, TUBA1C, TUBB2A, TXNDC5, TXNRD1, UBB, UBC, UBE2H, UBQLN1, UGP2, UQCRC2, UQCRH, VCP, VDAC1, WEE1, XPO1, XRCC6, YBX1
